Gene set: AD-30-TH82_1uM
Species: Homo sapiens
Database: Harmonizome dataset NIBR DRUG-seq U2OS MoA Box Gene Expression Profiles
Description: Dose=1uM, Vadimezan, Interferon Inducers;Vascular Disrupting Agents (VDA);Mouse STING agonist targeting STING1 (Novartis, 123964)
Link: https://pubchem.ncbi.nlm.nih.gov/compound/123964
Set type: drug perturbation
Association: gene-drug perturbation associations by differential expression of gene following drug perturbation
Measurement: gene expression by RNA-seq

Increased expression (5):
RNASEK NT5DC2 IFI27L2 CPA2 SIPA1L1

Decreased expression (1):
- JOSD2 (Josephin domain containing 2)
